Organism: Mus musculus (genes given as human orthologs)
Source: ChEA3 benchmark signatures
Content: genes that go up after a single transcription factor is knocked out, knocked down or overexpressed (GEO study)

Genes (152):
ADGRF1, TFF1, POU5F1, H1-4, NXF2, SP5, TRIM55, PCP4, MC1R, ZC3H8, GNRH1, REG3G, ASNS, REC114, SERTAD3, WNK4, CRYGD, KLF10, RNF145, NDUFB3, TRIM46, IRF2, GUCY1B2, SRY, AHR,
RPL22L1, SYCE3, TFF3, FAM25C, FRRS1, FLYWCH2, NUPR1, JADE1, CYP7B1, COL9A2, CRYBB1, PHGDH, GDF3, KCND3, ATP11C, DUSP10, PPP1R3G, PRRT1, FBRSL1, FST, TMEM52B, EHMT1, NR4A1, SLC22A12, HSBP1L1,
SHD, H4C9, GFER, ETNPPL, MTHFD1L, SPRR2G, PCP4L1, LY6G5B, PPP1R42, RNF148, TRIB3, MESP2, FEV, DDC, NKPD1, IRF6, FTX, BACH2, ID1, ACTL7A, ELOVL3, TGM1, PTPN18, FFAR2, BCL6,
AMD1P2, ACR, SOX15, SGK2, USP36, GDF15, FAM13A, VEGFD, SP7, ELN, HCN3, STAC3, RTP2, MARCHF10, FBXO27, PRKAA2, ATP6V1E2, SUCNR1, FGF21, FRG1, SPSB3, GPX2, SAMD4B, KRT71, IRX6,
SETDB2, ADAM8, DEFB103A, RPL27, GPR179, DDX25, UNC93A, TBC1D16, MPO, S100A9, RNF152, KLK4, DBP, FIGN, HMG20B, CFD, PSMA5, TIAM2, BIRC3, ADAMTS7, SLC25A18, CYP2W1, CRYBG3, PRKD3, TMEM59L,
NOXRED1, LAT, TMEM39A, SLC13A4, GNA15, STK33, CTSG, INHBE, PDILT, CABYR, RNF43, HTRA1, RPIA, HTR5A, PITPNM1, VASN, RPL30, CENPI, ZBTB39, ACD, DRGX, PKMYT1, H4C14, AMIGO1, RUMY1,
SSPOP, TULP1

Experiment: NANOG OE MOUSE GSE48370 CREEDSID GENE 2979 UP
